Organism: Homo sapiens
Source: Enrichr library LINCS L1000 Chem Pert Consensus Sigs
Set type: genes differentially expressed after treatment with a drug or compound
Resource: https://maayanlab.cloud/sigcom-lincs/#/Download

Up-regulated or higher (243):
LEFTY1, ADI1, OPN3, DUOX2, NUP58, SCGB2A2, PARP2, ATP6V1D, GAL, CD320, MGP, TCEAL9, PPP2R3C, MFAP4, NAMPT, LY6G6C, ACKR1, CDC42EP3, GSTT2, PRSS3, TREM1, CCNB2, CCNE2, LPL, DAAM1,
LRRC17, CEACAM6, CCL20, ABHD5, BEX1, S100A6, KLK10, PER2, PMP2, BCHE, ZBTB16, SAMSN1, CASP2, FABP5, RPA3, CD93, FZD5, WLS, CSRP1, TCIM, TFF3, TENT5A, NFATC3, STC2, FADS2,
SLC26A2, DPYSL2, HAT1, OSBPL1A, MT1H, PARM1, EIF1AY, CRABP1, IL13RA2, HAL, GEM, GPRC5A, KRT2, RPS6KA2, UPP1, SRGN, LCE2B, CDH17, CDSN, RHOBTB3, PITPNC1, SPARCL1, TRIM9, PIR, DCLK1,
IRS2, WWTR1, PNMA1, BCL10, SPRED2, AQP1, CD1E, ANK2, NBL1, CDCA4, CNPY3, TXNDC9, MT1X, HMG20B, SHQ1, PLAT, C7, ZW10, PRPS2, SCUBE2, CENPU, PLTP, MIOS, ALOX15B, GPM6B,
CAV1, KYAT3, RBBP8, SCG2, EMP1, EGR3, EDNRB, MT3, MT1M, BTK, BCL2A1, IGFBP5, SHOX2, CD1B, IL1R1, IDE, CD55, SPRY2, RET, MMP19, LYVE1, MRTFB, UQCRH, PTPRN2, CDC20,
PLIN2, SORD, C2CD2, PLCXD1, TPSAB1, COL4A3, SFTPA2, LMO3, MEIS2, CXCL14, CCDC86, CLEC3B, SFRP1, RAB25, RNF167, FLG, ALDH1A2, MYH11, MPHOSPH6, GJA1, COG2, GOLM1, TIMM9, RGS4, NRN1,
LIPT1, SLC19A2, CHMP4A, EXOSC4, FZD7, HOPX, ADIRF, TMC5, PRRX1, NMI, JAM3, PLIN1, ALDH1A3, JAM2, LGALS3, PON2, TYRP1, TLR4, S100A9, TPSB2, KRT1, GSTA4, FXYD3, AGR2, NAV3,
NTRK2, CLTB, RANBP6, HCCS, OLFM1, KLK11, JADE1, SCGB1D2, EGR2, GPA33, SLC6A14, MYBPC1, ZMYM2, SFRP4, SFTPB, FABP4, CIAPIN1, MREG, SH3YL1, PUDP, FAM107A, TSPAN7, GLB1L2, MFSD12, RGS17,
PMVK, PLVAP, FOSL1, PRKAR2B, TMEM100, MT1E, SORBS1, SCGB2A1, RNASE6, KCNE4, TRH, CIDEA, NR2F1, PTX3, CLDN3, ATP8B1, NEBL, TIPARP, GPX7, CEACAM5, PER1, CFD, COLEC12, CKB, MRPL48,
PHLDA2, ASCL1, MMD, AGTR1, AOC1, AZGP1, RBM34, ABCA8, DPYSL3, CST6, PPARG, ATF5, CEACAM7, TWIST1, DSG1, CPM, ARG1, EMP2

Down-regulated or lower (242):
IL16, MICALL1, LTBP2, HLF, TNFSF10, MYH9, ENPP1, GZMK, PHYH, FNDC3B, AMDHD2, CXCL10, PERP, ODAM, FGD6, AKR1D1, KLHL24, SRC, DUSP10, DSTN, GDI1, TBCB, BMP6, TAP1, TGFA,
KRT7, AKR1B1, DDX42, ADRB2, MAN1A2, LASP1, SIK1, COL18A1, TRAM1, ANP32A, CTSB, NHERF1, SELENOP, VCAM1, SERPINA1, EFNA1, PDZK1, SLC27A5, SLC39A8, PTER, MAGEA6, VOPP1, MEIS1, PKM, AMIGO2,
COL7A1, BNIP3, FBN2, SLAMF7, MSL1, TNFRSF17, BTG2, MAGEA3, WNT5B, COL4A6, EYA2, BHLHE41, TCL1A, RPS6KA1, PER3, TM9SF3, MORC4, GPI, ELOVL2, HAMP, MET, SHMT2, STAT1, KIF14, TM4SF4,
IRF4, KRT8, VTCN1, MAP7, PAN2, GNLY, EVL, PTPRK, GZMA, NINJ1, MTDH, MICAL3, CDH2, CRLF1, S100A10, SLC2A2, GSTA1, ANK3, ABCC5, F5, VIM, ALDH1A1, CD27, IFITM3, CALR,
HSPG2, SERINC1, ZDHHC11, NR1D2, KIF1C, GALNT14, NKG7, ALDH8A1, PLEKHB1, COL4A5, L1CAM, MCOLN1, IGSF3, CXCL5, KCNJ15, SERPINA5, RPS27L, ASGR1, ZHX2, ANPEP, RRBP1, ADAM10, PRNP, DDIT4, ACKR3,
GNG10, HACD1, CES2, CCR2, ADAMTS1, HSP90B1, BASP1, EXT1, ABCC1, ZNF91, ACTN4, HLA-DQA1, FGB, ZNF586, SLC38A1, TNNI1, DRAM1, PITX1, ATRN, TGFB1, SETD5, DNAJB2, NPIPA1, LGALS2, TYMS,
SORBS2, PIN1, MST1, ARHGAP32, PUF60, CYP2C8, FMO3, ADGRG6, CTSZ, COL9A3, EDIL3, MICU1, PMM2, FKBP11, SLC39A14, DSG2, ZNF146, GZMH, BCL3, CAPNS1, TNS3, POU2AF1, IL32, PHF3, PLCB3,
CFH, JUNB, GRINA, ODC1, ZNF133, ATP10A, MLLT11, CHST15, SOX12, ALCAM, AKT3, ARID1A, ITFG1, IFITM2, BLNK, GNAS, PLAC8, POLR2I, ACP2, GRB14, REG1A, MB, PTHLH, ATP6V0E2, EPS8L2,
TGM2, FAM149A, MAP3K7CL, ELK3, COXFA4L2, CENPB, PLK2, LDOC1, ADH1C, PRKCQ, CHST11, ELF5, EPN2, PDE4DIP, ASNS, CDKN1A, FGG, GZMB, CXCL9, SLC22A1, FUCA1, TLK2, MMP9, SEL1L3, SERPINE2,
PRF1, BCAS4, ITIH3, ANXA4, KIF5B, CLU, VNN1, NDFIP1, FCN1, KRT19, SLC7A11, GOLGA8A, SMAD7, KRT14, OPTN, CDH18, ALDOB

Gene list: ML-193
